Organism: Homo sapiens
Source: Enrichr library Sciplex Drug Perturbation Signatures 2025
Set type: genes differentially expressed after treatment with a drug or compound
Resource: https://jaspar.elixir.no/

Up-regulated or higher (498):
SRFBP1, EFCAB14, ATAD5, JMJD1C, RPL28, UBE2R2, AP3B1, GREB1, PMPCA, RSL1D1, RBMX, TLE5, ADCY6, OSGIN2, TMBIM6, CHD4, GNPDA1, SMYD3, RGS6, BCAR3, TMEM150C, DYNLL2, TMSB10, ABLIM1, ENOX2,
SGSM2, CRYBG1, FZR1, RPL31, FOS, EEF2, CLSTN1, TRAPPC9, UBB, CAMKMT, IQGAP1, STYXL1, TTC3, EXOC4, CKAP2, DMXL2, COL4A5, POGZ, XPO5, KRT80, ERGIC1, PARD6B, TANC1, RPL9, CD81,
SGMS1, DCP1A, DGKH, SYNE2, CAPNS1, ZBTB38, RHPN2, CDK4, BMP7, SPTBN1, ZRANB3, TRIM28, PAN3, ELAPOR1, PFN1, EIF3B, ATL3, AGAP1, CNNM2, CDC50A, ADIPOR2, ZNF331, PMEPA1, PUM1, SLC43A2,
SET, SNX29, RPS5, IQANK1, ATXN3, ARID3A, XRCC1, CCSER1, JARID2, RAB3D, ABL2, MPV17, STK10, GALC, UQCRH, VEZT, LDLRAD4, AGPAT3, NSD2, PITPNC1, RPS14, ZFP36L1, DAD1, SRRM2, URGCP,
NPDC1, ABHD2, DNMBP, ZC3H13, JUP, PRAG1, FOXP1, RPS13, MCM10, LDAH, ACACA, PHF20, RPS18, TBC1D9B, HCFC1, MECOM, KIDINS220, NEK4, NECTIN2, MAP3K3, CEMIP2, PABPC1, SLC25A24, PPP1CA, SPIDR,
TPST1, ZDHHC9, NIPSNAP1, PLXNA3, BCKDHB, STC1, MBTPS1, RPH3AL, PTMA, EPS8L2, MAML3, CALM2, GINM1, TMPO, KEAP1, RNF10, CDC37, MPHOSPH9, GANAB, TEAD4, RPS10, BRI3BP, IRX3, ELF4, STK38L,
DSCAM, CAP1, FAM117B, ITGB4, MEIS1, OXR1, COX5B, CREBBP, GEN1, UPK2, CPNE3, MGP, RPL4, TPM1, CBX3, ANK3, NCOA1, KMT5B, CMTM8, SLC16A6, VPS72, LRPPRC, DHX29, LRP1B, CHRNA5,
SETD1B, PSMA4, TRIM44, RPL8, ASAP1, CACNA1D, CABLES1, ABCA12, TACC2, PRKAR1A, CNOT10, TAOK1, RALGAPA2, PARP4, GNA12, CASZ1, MAGI3, RNASEH2B, DMWD, KRT19, THBS1, USP39, EIF4B, ITGB1, RPS2,
RHOBTB3, FREM2, ENO1, TFRC, ABHD11, FZD6, TMED10, CENPB, CCND1, RDX, UTRN, SGCG, TUBA1C, TANK, KAT6B, EID1, TENM3, EIF2AK4, NRIP1, ITPK1, HIVEP3, DIAPH1, RPL34, LETM1, PPP3CB,
RPL12, KLF6, DLGAP4, MYH9, MRRF, SKIC3, DNAJB12, RPS3, NHERF1, SHISA9, SLC39A6, FAM174B, DNM1L, GNAS, TMEM260, IRF3, LY6E, LCOR, MRPL13, ARID2, TRAPPC12, ZKSCAN1, HMCN1, LPP, RPLP1,
PDXK, ARRDC1, RBM25, PPP3CA, TUFT1, NOTCH2, TSTD1, BTN3A3, MAP2K5, CDPF1, DNMT1, PTPRF, EVL, SF3B1, DSTN, PRKCZ, GRID1, ZNF280D, POTEF, HEATR6, NXNL2, IRF2BPL, ZNF91, ERC2, DUSP16,
CD63, EHMT1, SOS1, TFF1, YWHAZ, RPL3, EEF1A2, SPRED2, HM13, RBM23, NEBL, TAC4, MYADM, DENND1A, ZHX2, FOXJ3, SLC38A9, LONRF2, ADGRG6, HLA-E, COX19, TASP1, LMAN2, EEIG2, AREG,
JAK2, POLA1, GPRC5A, RFX3, ACTR3, SLC7A2, CDK14, RACK1, CAMKK2, NR4A1, KANTR, FANCA, TIMP1, CLASRP, ZMYM2, HUWE1, PFKFB3, FBH1, PKN2, EIF5B, NUCB1, BCAS1, KRT8, LCORL, TNPO3,
OGA, RSL24D1, UBXN4, SLC35F5, ELP2, TPM4, RPLP0, HNRNPL, SMIM14, MUSK, AGAP3, DNMT3A, DTD1, SERF2, TTC17, CEP112, DSPP, LOC112694756, ABCA5, PRMT7, SERBP1, SRGAP2, RABL6, FANCC, ARB2A,
ARMC9, MYO6, RBPMS, KDM2B, BASP1, PIF1, PRELID1, RPL19, FBXL17, STK40, ANKRD12, FAR1, PHF14, TACSTD2, FNBP1, GNPTAB, THSD4, TUT7, ZNF148, RERE, MREG, RAN, IMMP2L, EXOC6B, ELOVL2,
SULF2, SLC30A7, ATG7, RAB10, DNPH1, PER3, RAPGEF5, TMCO1, DST, FOXN3, ZBTB20, RNF19A, RPS20, MLXIP, HNRNPU, DEK, MAP4, EYA2, EIF3G, RPS24, NUP62, SLC9A8, RPL18, PTPN12, ARTN,
RPL18A, PHF3, NR5A2, WWP2, RPS29, NFE2L1, ICA1L, LPIN1, PDCD4, SLC25A13, MLLT3, TBC1D22A, SYT12, SDK1, DNAH14, LRSAM1, PBRM1, RABGAP1L, MTHFD1L, KIAA0232, RPS8, ERRFI1, UCP2, TRIM56, RPL29,
SSBP4, MYO9A, ENTREP1, PLEC, HNRNPC, TSPAN12, ABHD17C, MYB, SLC25A25, PRKAR1B, ATRAID, SMAD2, USP1, FAF2, RPS17, SEZ6L2, ORAI2, NAALADL2, UBN1, DHX32, EGR3, MRPS18B, RPL7A, RPL37, PGPEP1,
SUSD6, THADA, CLDN3, GABPB2, ACTR2, DCAF5, MCCC1, TCF7L1, EML4, ESYT2, CUEDC1, MRPS11, FOXO1, DDHD1, TRPS1, FBXO11, N4BP2L2, SEC16A, H2AJ, DCLK1, ACIN1, SAMD1, TBX2, SACK1B, RB1,
EIF4E2, STX12, AP1S3, GAPVD1, GAPDH, ARF1, ATP9A, MANBA, ZNF248, AKAP13, EMP2, CNNM4, ASPM, MYO5A, ZMYND8, ZNF260, RPSA, SIL1, ERBB3, DTL, RPL15, FRK, PCM1

Down-regulated or lower (499):
AARS1, ABCC5, ABHD18, ABHD3, ABL1, ADAM10, AGR2, AIG1, AK1, ALCAM, ALDH7A1, ALG3, AMBRA1, ANKRD11, ANKRD17, ANKRD28, ANKS1A, ANO6, AOPEP, AP2M1, APBB2, APPBP2, ARHGAP35, ARHGEF12, ARID4B,
ARL15, ARRB1, ARSG, ASAP2, ASCC1, ASCC2, ASCC3, ASH1L, ASXL2, ATAD2, ATAD2B, ATIC, ATOSA, ATP2A2, ATP5MG, ATP6V1D, ATP8B1, ATXN1, ATXN2, BAZ2B, BCAS3, BCAS4, BCR, BLTP2, BPTF,
BRCA1, BRD4, BRMS1L, BTBD7, BTBD9, C2CD3, CA12, CA2, CAB39, CADM1, CALM1, CAMSAP1, CANX, CAPZB, CBFA2T2, CBL, CBX5, CCDC14, CCDC47, CCNI, CCNT1, CCT7, CD2AP, CD59, CDC14A,
CDH18, CDK13, CDK17, CDK8, CENPP, CENPX, CEP350, CERT1, CHD7, CLASP1, CLINT1, CMIP, COG5, COMMD1, COX7A2, CPA6, CPEB3, CREB1, CRIM1, CRK, CRPPA, CTCF, CTSA, CUL5, CYBA,
CYP1B1, DDX17, DDX42, DDX6, DENR, DHDDS, DHX57, DHX9, DIAPH3, DICER1, DIDO1, DLC1, DLGAP3, DMXL1, DNAJA1, DNAJB1, DNAJC1, DNAJC11, DNAJC5, DNAJC7, DNM2, DNPEP, DRC8, DTNA, DYNC1H1,
ECE1, EFTUD2, EIF3H, EIF4G3, EPHA4, EPS15L1, ERBB4, ERC1, ESCO1, ESR1, EXT1, F11R, FAF1, FASN, FAU, FEZ2, FGD4, FGF13, FLNB, FMN1, FNBP1L, FOXK2, FOXN2, FRYL, FUT8,
FXYD3, FYCO1, GALNT2, GATA3, GATAD2A, GLG1, GLRX3, GMDS, GNAQ, GNGT1, GOLGA2, GOLGA4, GPATCH8, GPC6, GPD2, GPR157, GPSM2, GRB2, GREB1L, GRHL2, GRINA, GSE1, GTF2E2, GTF2I, H2AC6,
H2BC5, HDGFL3, HDLBP, HECTD4, HERC1, HID1, HNRNPR, HPCAL1, HSH2D, HSP90AA1, HSP90B1, HSPB1, IDH2, IFI27, IFI6, IGF1R, IGFBP5, INO80, INVS, ISG15, ITCH, ITGAV, ITPR2, KAZN, KCMF1,
KDM2A, KDM5B, KHDC1, KIAA1671, KIAA1958, KLHDC10, KMT2A, KMT2D, KMT2E, KPNA4, LARGE1, LDLR, LLGL2, LMBR1, LMTK2, LPCAT1, LRCH3, LRP10, LRRC58, LTAP1, LYPD6, LYPD6B, MACF1, MACROD2, MAGT1,
MAL2, MAP4K3, MAP7, MAPK3, MARCHF5, MARCHF7, MAU2, MBD5, MCM3AP, MCM8, MCU, MDM2, MECP2, MED13, MEGF9, METTL16, MIDN, MLLT10, MON2, MRTFB, MSI2, MTA3, MTMR3, MUC1, MYO9B,
MYOF, MZT2B, NAA25, NCOA3, NCOA6, NCOR1, NDUFS4, NEK7, NEMF, NLK, NOL11, NOM1, NOS1AP, NPC1, NPLOC4, NPR2, NR1D2, NR2F2, NR6A1, NRCAM, NRP1, NSD3, NT5C2, NUCB2, NUCKS1,
NUDC, NUMA1, NUP210L, NVL, OLA1, OPA3, P4HB, PACS1, PARP1, PARP14, PAWR, PBX3, PCDH7, PCDHB16, PCED1B, PCLO, PCNT, PDIA4, PDIA6, PDS5A, PDSS2, PDXDC1, PGCKA1, PHB2, PHC3,
PHF12, PI4KA, PI4KB, PIK3C2B, PIK3CB, PLEKHA5, PLK2, PLOD2, PLXDC2, PMM2, PNPLA8, POLDIP3, POLR2A, POU2F1, PPIB, PPM1D, PPM1G, PPM1H, PRC1, PRKAR2A, PRKDC, PRLR, PRP4K, PRPF40A, PRPF6,
PSMA7, PSMC3, PSMC5, PSMD12, PSPC1, PTBP3, PTPN1, PTPN4, PTPRG, R3HDM2, RAB11FIP3, RAB1A, RAB7A, RABGAP1, RAPGEF1, RASAL2, RBL2, RBM14-RBM4, RBM39, RCOR1, REPS1, RFX7, RMND1, RNF149, RNF169,
ROCK1, RPL32, RPL35, RPRD1A, RPRD2, RPS19, RPS21, RPS6KB1, RPTOR, RRBP1, SACK1H, SCAF11, SCAP, SCARB2, SCD, SCFD1, SCUBE2, SDF2, SEC11A, SEC31A, SEM1, SEMA3C, SENP5, SENP6, SEPTIN6,
SERPINA2, SETD2, SETD5, SETX, SF3B3, SHPRH, SIPA1L1, SKA2, SLC24A3, SLC25A3, SLC38A1, SLC38A12, SLC38A2, SLC44A2, SLC7A5, SMARCA2, SMC4, SMCHD1, SMG1, SMURF1, SMURF2, SNRNP70, SNX4, SNX5, SORT1,
SPAG9, SPICE1, SPTSSB, SQSTM1, SRMS, SRPK2, SRSF4, SSR2, ST3GAL1, STAU1, STAU2, STK24, STK39, STK4, STX16, STX6, STX8, SYNCRIP, SYTL2, TANC2, TAPBP, TBC1D9, TBK1, TBL1X, TBL1XR1,
TCF25, TFAP2C, TGFB2, THOC7, TLK1, TLK2, TLN1, TLN2, TMCC1, TMED8, TMEM164, TMEM205, TMEM245, TMPRSS4, TMTC2, TNK2, TNRC6A, TNRC6C, TOB1, TOGARAM1, TOP1, TOP2B, TPD52, TRAPPC13, TRIM25,
TRIM33, TRIM37, TRIP12, TRPM7, TTC28, TUBA1B, TUBB, TUBB4B, TUG1, TXN2, TYW1, U2SURP, UBC, UBE2G1, UBE2J2, UBE2K, UBL3, UBN2, UBQLN1, UBR3, UBR5, UBTF, UBXN7, USP32, USP37,
VAC14, VAPB, VDAC2, VEZF1, VMP1, VTI1B, WDR33, WWC2, WWP1, XPO1, XPO7, XRCC3, YAP1, ZCCHC7, ZER1, ZHX3, ZMPSTE24, ZNF335, ZNF652, ZNRF1, ZNRF3, ZSWIM5, ZSWIM6, ZZEF1

Gene set: MCF7 RG108 10NM 24H
